GPBAR1 knockdown 96h PC3
Homo sapiens, Enrichr library L1000 Kinase and GPCR Perturbations

Set type: genes differentially expressed after knockdown, knockout, mutation or overexpression of the named gene
Resource: https://clue.io/

Up-regulated or higher (300):
LINC00652 SPATA31F2P NR5A2 LDLRAD4 FCGR1A TACR3 ROGDI ARTN RAB9BP1 C3orf36 PDZD7 EMP3 STK17A CDK17 ANP32A-IT1 TRANK1 CDH9 CLASRP BLNK KSR1 KLHL18 MIR600HG ANXA2P1 P2RY4 OSBPL10
CHD5 TDRD12 TUT4 PPIAL4A ST3GAL5 CDC14A LOC100130354 CD93 PAPOLG TAS2R3 DRC11 ALAS1 UPF2 ECM1 MRPS18C LOC79999 PPARA IGHM PDE12 GFM1 CTAGE11P IFNGR2 EXOC6B IMPG1 PCDHGB6
PPP4R4 NIPAL2 EXO5 CPNE6 GRM5 KLHL4 SLC7A8 FBXO46 SSB BRSK2 TEP1 DTX3 MBTD1 TRIM13 HPCAL4 TAS2R4 ITIH2 BTRC DENND2D ZXDB B3GALT2 LGI1 DELEC1 MAPK9 RUNX2
PIK3CD IFT140 PAWR SPAM1 TTTY2 PIAS1 MAP2K1 BCKDK GSTA3 UBE2J1 GABRA4 ATP2B3 GRB7 TRADD TFAP2A ZC3H7B PRDM12 SWAP70 PRG3 IL37 KLHL1 FBXW10B PRPF4 H2BC14 POU4F3
PLSCR2 CALY CCAR2 TRIM31 CTBP2 RPL34 OR2H2 KCNJ4 FETUB CABP1 DNAJB2 HCG4B BTF3P11 FLJ20712 MARK3 TMEM151B DEF8 PCDHA6 ENTREP2 FSHR PCDHGA1 NEFL GABRQ ZNF471 CABP2
NAT8B DIAPH2-AS1 ZIC4 ASCL2 ZNF44 GRIN2B H3C8 MOGAT2 TACR1 SMAD5-AS1 FRMPD4 H3C12 ZFP36 ALOX12P2 EAPP GJA9 OR2W1 VAMP1 NEURL1 ERICH1 GRPR TOX4 H3C6 LMAN1L SLC9A3
NOP14 RAB40AL VHL WNT1 SPAG11A FGFR2 BCORL1 EPHA3 IGKV1-5 PAX4 NEUROG3 OR2C1 BET1L TAF15 ATP6V1C1 JPH3 TMEM144 GDPD2 ANKRD34C CMKLR2 FRMD4B SCRN3 INHBC SPOCK3 ADAM30
MYOZ3 NPAP1 ADPRH PCK2 SLC5A12 SELENOW HSBP1 ACSBG1 TRIM2 KIF5A ERO1B H2BC7 SLC39A9 PATJ DSCR4 NAALAD2 SMG7-AS1 DLGAP2 NAG18 KCNV1 GLS AMELX NOP16 ZMYM6 IGF2R
SCN11A ASB4 CCDC87 TAS2R7 NR5A1 GPATCH8 ATG5 HCRTR2 HECW1 HRK KDM6B FAM135A LGALS13 UCP1 PARK7 ADAM3A SCAMP5 TEX15 FRS2 CDH18 PCDH11X BPNT1 AKAP5 OR7C1 GAD2
SIGLEC9 APBB2 AGGF1 THOC1 PRR15L AP4E1 LOC100287387 TTC22 PTPN13 NCDN RAD21L1 SAYSD1 FARP2 CDKN1B AVPR1A MAP1LC3B H2AC14 KIR2DL1 TSPAN2 TRPM1 HOXB5 TCEAL2 FAT2 GON4L FLJ11292
CINP ASH1L USP29 SLC35E2A OR10H2 SNX13 DOC2B OR3A3 RMC1 KCNA1 SPATA1 GNAT2 SP3P ZNF355P C5AR2 BTN2A3P MYO7B OR2J2 MARF1 APOC2 TRIM10 CCZ1B MIP GFRA2 H4C4
B3GALT1 H1-10 PRKCQ RALGPS2 CHRNB4 MYCNOS USP10 CHD2 ADRA1B RASL10A DAGLA PDCD4 WNT16 CRHR2 MARCHF2 MAGEB4 GPR63 EPB41L5 NPY6RP MIR622 HTR7P1 SMIM2 FLJ42627 SIRT3 WDR7

Down-regulated or lower (300):
A4GALT, ABCB8, ABCE1, ADCK2, ADO, AFAP1, AGFG2, AGPAT1, ALLC, AMN, ANGEL2, ANKHD1, ANKRD7, AOAH, AP5S1, APEX1, ARAF, ARFRP1, ARHGAP6, ARIH2, ARL1, ARL4D, ARSA, ASXL1, ATF7IP2,
ATP2C1, ATR, ATXN7L1, AZIN1, B4GALT4, B9D1, BAD, BCL2A1, BLM, BMI1, BORCS6, BRMS1, BTBD3, C1orf159, CAPN15, CASC3, CCNB2, CCNF, CCP110, CD160, CD300C, CD40LG, CD8B, CD96, CDC14B,
CDC25B, CDC45, CDCA8, CDK5, CENPO, CEP85, CFAP410, CNOT9, CNPY2, COG2, COL6A1, COMMD4, COPB2, COPG1, CPS1-IT1, CRYGC, CS, CST8, CYB561, CYB561D2, CYLC2, CYTH3, CZIB, DBR1, DCLRE1B,
DLL3, DNM1, DNM2, DONSON, ECD, EFCAB14, EFCAB6, EIF1, ENOSF1, ENTPD2, EPB41L4B, ESPN, ETV7, FAAH, FAM182B, FAM66D, FANCI, FASLG, FBRS, FBXO7, FGF17, FHL3, FKBP6, FOXL1, FRMD8,
FTL, FTSJ1, GCFC2, GFRA3, GINS1, GJB3, GMNN, GMPPA, GNAT3, GPR137, GPR45, GPX3, GRIP2, GRM1, GSTT4, H2AC4, HACD3, HARS2, HMGB3P1, HMGXB3, HRC, HSPA8, IFT88, IMP4, INSL6,
IRF4, ITPK1, KANK2, KCNC2, KCNQ3, KCNQ4, KDM4D, KIF21B, KIF25, KIF2C, KIR3DX1, KLHL29, KLK15, KRIT1, KRT85, KYAT1, LHX5, LMBR1L, LMTK2, LOC284244, LRP10, LRRC41, LTN1, MADD, MAGEL2,
MAPK1IP1L, MCM3, MCM4, METTL17, METTL18, MFAP3, MIIP, MINDY1, MLL4, MON2, MSH6, MTHFD1, MUC8, MUL1, MUS81, MYD88, NAA80, NABP2, NAMPT, NCAPH2, NDRG3, NECAB3, NELFA, NIN, NPDC1,
NPR2, NR0B1, NSMAF, NUP85, OCEL1, PACSIN3, PADI1, PAK6, PARP2, PBRM1, PCBP4, PCDHB13, PCNA, PDCD1, PDHA1, PDIA5, PDLIM4, PHF8, PHTF1, PICK1, PIDD1, PIK3C3, PIP4K2B, PITX3, PLA2G15,
PLCG1, PLK1, PLOD1, PNP, POLA1, POLR1G, PPP2R3C, PRDM16, PRM2, PROS1, PRUNE1, PTCD1, RAD54B, RARA, RBKS, RBM14, RBM25, RCAN3, RECQL5, RFX2, RHO, RIC8B, RNF10, RNF126P1, RNF216,
RNF8, RPA3, RPL10, RPL23AP53, RSAD1, RSU1, S100PBP, SCARA3, SEC23B, SEMA3B, SH2B1, SIN3B, SIPA1, SLC16A3, SLC18A3, SLC1A3, SLC25A17, SLC25A40, SLC41A3, SMARCA2, SMARCA4, SNRPD1, SNX17, SOBP, SPAST,
SPATA6, SPG21, SPTAN1, SPX, SREBF2, SRSF2, SSNA1, SSTR1, STAG3L4, SUV39H1, SUZ12P1, SYNJ1, TFAP4, TIMELESS, TIMM8A, TIMM9, TLE1, TMEM50A, TMEM80, TMPRSS5, TNP1, TNS2, TNXB, TPCN1, TRAPPC14,
TRAV8-3, TRRAP, TSPY1, TYW1, UBE3B, UBOX5, UTP20, VAMP4, VSX1, WDR44, WWOX, XPA, XPNPEP1, XRCC1, YAF2, YBX2, ZCWPW1, ZFP64, ZFYVE16, ZMYND11, ZNF142, ZNF197, ZNF271P, ZNF446, ZNF783
